CPC002 VCAP 6H-r(-)-2,11-dihydroxy-10-methoxyaporphine-10.0
Homo sapiens, Enrichr library LINCS L1000 Chem Pert

Set type: genes differentially expressed after treatment with a drug or compound
Resource: https://clue.io/

Up-regulated or higher (30):
- ALDH3A1 (aldehyde dehydrogenase 3 family member A1)
- ARHGAP28 (Rho GTPase activating protein 28)
- ASXL2 (ASXL transcriptional regulator 2)
- BBS4 (Bardet-Biedl syndrome 4)
- CACNA1I (calcium voltage-gated channel subunit alpha1 I)
- CALU (calumenin)
- CAPZA2 (capping actin protein of muscle Z-line subunit alpha 2)
- CD86 (CD86 molecule)
- CDC40 (cell division cycle 40)
- CDH6 (cadherin 6)
- DECR2 (2,4-dienoyl-CoA reductase 2)
- DNAI2 (dynein axonemal intermediate chain 2)
- DTNA (dystrobrevin alpha)
- ESR1 (estrogen receptor 1)
- GPR65 (G protein-coupled receptor 65)
- HAVCR1 (hepatitis A virus cellular receptor 1)
- HNF4A (hepatocyte nuclear factor 4 alpha)
- HOXB8 (homeobox B8)
- IL12A (interleukin 12A)
- IL16 (interleukin 16)
- KDM6A (lysine demethylase 6A)
- LSM14A (LSM14A mRNA processing body assembly factor)
- NCKAP1 (NCK associated protein 1)
- NPAS2 (neuronal PAS domain protein 2)
- NTS (neurotensin)
- NUDT7 (nudix hydrolase 7)
- OGT (O-linked N-acetylglucosamine (GlcNAc) transferase)
- SZRD1 (SUZ RNA binding domain containing 1)
- WASHC3 (WASH complex subunit 3)
- ZNHIT3 (zinc finger HIT-type containing 3)

Down-regulated or lower (35):
METTL4 CASP6 RETREG2 CROCC COL5A3 KEAP1 RAB27A CD84 MBNL2 EEF1G CRLF2 AKR1C1 ACSL5 GZMK VIPAS39 LINC01587 KLHL21 ASGR2 BRCA2 EML3 RPAP1 NUP93 APOC4 DCHS2 HIKESHI
GNRHR HNRNPH2 CTNNA1 GYS1 SATB1 DHX38 KCND3 RFX5 BSPRY ANXA11
